mianserin
Homo sapiens, DSigDB

Evidence: expression signature from Connectivity Map microarrays

Up in MCF7 cells (1):
ZNF652

Up in PC3 cells (8):
ATF3, BIRC3, CXCL2, CXCL8, EGR1, HERPUD1, IL6, TNFAIP3
